estrogen GSE18592 mcf7:319
Homo sapiens, Enrichr library MCF7 Perturbations from GEO

Study: GSE18592
Set type: genes differentially expressed in MCF7 cells after a perturbation
Resource: http://www.ncbi.nlm.nih.gov/geo/

Up-regulated or higher (295):
ABHD17C, AKR7A3, ANKRD1, AREG, ARF4, ARPC2, ARPC3, ATP5F1EP2, ATP5MJ, BAMBI, BATF, BMP7, BOD1, BOLA2, CA12, CACNG4, CCDC117, CCN5, CCND1, CD59, CEBPB, CHURC1, CLDN3, COX6A1, COX6B1,
COXFA4, CRABP2, CRIP2, CSTB, CTSD, CTSH, CXXC5, CYP1B1, CYRIB, DAD1, DLX3, DNAJC15, DPM1, EDF1, EEF1A1, EEF1G, EEF2, EEIG1, EGR3, EIF1, EIF3E, EIF5AL1, ELF1, ELF3, ELOB,
ENSA, ERRFI1, FABP5P3, FAM177A1, FAU, FKBP3, FLVCR2, FOS, FOXC1, FTH1, FUNDC2, FZD1, GABARAP, GADD45B, GALNT4, GCSH, GPRC5A, GPX4, H1-4, H2AC20, H2BC12, H2BC20P, H3C11, HES1, HIF1A,
HMGN2, HNRNPA1, HNRNPA1P10, HNRNPA1P33, HNRNPAB, HS6ST1, HSP90AA1, HSP90AA2P, HSP90AA6P, HSPA8, HSPB8, IER3, IFITM3, IGFBP4, INHBB, ITGB1, KCNK5, KLF10, KLF4, KLHL11, KRT19, KRT8, KRT80, LAPTM4A, LIMK2,
LOC100130331, LONRF2, LRRC15, LSM3, LXN, LY6E, M6PR, MAP3K1, MAP6D1, MARCKSL1, MICB, MIF, MINDY1, MREG, MYB, MYC, MYL12B, NBPF1, NBPF10, NBPF12, NBPF14, NBPF15, NBPF19, NBPF20, NBPF3,
NBPF8, NBPF9, NDUFB11, NDUFS5, NHERF1, NINJ1, NME2, NOP16, NOTCH2NLA, NPM1, NR2F2, NRIP1, NXNL2, P2RY2, PAPOLA, PARD6B, PCBP2, PFDN4, PFKFB3, PFN1, PFN1P2, PIM1, PLOD2, POLR2J4, PPIAL4C,
PRDX1, PRDX5, PRDX6, PRSS23, PSMA4, PSMA5, PSMB4, PSMD6, PTCRA, PTTG1IP, PURB, PYCARD, RAB11A, RAB1C, RACK1, RARA, RFK, RHOB, RHOU, RHPN2, RN7SK, RNA18S5, RP9P, RPL10, RPL11,
RPL12, RPL13, RPL13A, RPL14, RPL15, RPL17, RPL18, RPL18A, RPL21P28, RPL23A, RPL23AP82, RPL24, RPL26, RPL27, RPL28, RPL3, RPL30, RPL34, RPL35, RPL35A, RPL36A, RPL36AL, RPL38, RPL41, RPL41P5,
RPL5, RPL7, RPL9, RPLP2, RPS10, RPS11, RPS15, RPS15A, RPS16, RPS17, RPS19, RPS2, RPS25, RPS28, RPS3, RPS4X, RPS6, RPS8, RPS9, S100A14, SEC61B, SET, SHISA2, SIAH2, SIX3,
SKIL, SKP1, SLC16A6, SLC19A2, SLC22A5, SLC25A29, SLC25A5, SLC2A1, SLC35F6, SLC38A2, SLC7A5, SLC7A5P1, SLC7A5P2, SLIRP, SMG1, SMG1P1, SMG1P2, SMG1P3, SMG1P5, SMG1P7, SMIM14, SOCS3, SOX9, SRP14, SRSF5,
ST3GAL5, STARD10, STC2, SUGT1P3, SUMO1, SUMO2, TAGLN2, TAX1BP3, TBX2, TFAP2C, TFF1, THBS1, THOC7, TIMP1, TINCR, TIPARP, TMED2, TMED8, TMSB10, TMSB4X, TMSB4XP6, TOB1, TPD52, TPD52L2, TPI1,
TRIM16, TRIM16L, TRIR, TSKU, TUBB3, TUBB4B, TXN, UBA52, UBC, UBE2A, UBE2E4P, UGCG, UPK3BL1, UQCRFS1, VASN, XBP1, XTBD1, YWHAE, ZNF552, ZNF703

Down-regulated or lower (305):
SLC7A2, CLIC4, RPS6KB1, CDC42SE2, CUTA, ZDHHC7, SF3B2, PERP, PDIA3, PCMTD2, FUT8, TFG, CSNK2A3, TM9SF3, ZNF217, ATP5PD, HNRNPR, APEX1, CHP1, SALL1, PCBP1, RRAS, EID1, PLEKHB2, GDI1,
PGRMC1, CDKN2B, TAF15, MTCH2, CYRIA, CHMP1B, APP, F8A1, TMEM41A, UBE2V2, TMEM230, GAR1, H2AZ2, BROX, ARPC5, CD63, PITPNA, DCAF7, TMEM50A, HNRNPA3, CLTC, ACAA2, HDGF, SRI, TSPAN13,
MIR622, KRT81, SACK1B, PGRMC2, SH3KBP1, TMBIM6, MARCHF5, SPTSSA, PARN, ANKRD50, EEFSEC, DLD, PLK2, H3P6, ALCAM, TRIM24, NONO, CHMP2A, ATP6V0C, UBP1, TP53, TGIF1, RND1, NAMPT, DNAJB1,
SGCB, RAB6D, GMCL1, PAFAH1B1, EIF2AK1, CHMP4B, PABPC1, GRB2, PTP4A1, TUG1, GATA3, HSPE1, ZNF765, TUFT1, COX17, SPCS3, NAA50, SERF2, TMOD3, NR3C1, GOLPH3, MRFAP1, SORT1, TMEM97, HSP90B1,
H2BC21, CDK19, SMARCC2, SPPL2A, HNRNPH1, ACTR2, ANXA5, TCEAL4, LSM14A, ID3, BASP1, FAM199X, TRIB1, MLF2, FAM120A, GAPDH, MSX2, SIX4, ADIPOR1, AKR1C2, WBP1, SEC63, PTP4A2, PPM1G, KDM5B,
MAGOH, PDCD5, HNRNPM, ACTR3B, TGFB2, PSMD7, SKA2, TOP1, TMX1, ARL6IP1, PBX1, TRIM33, RNF144B, PLEKHF2, MICOS10, PDIA3P1, MOB1A, SOX2, KRAS, EIF3A, U2AF1, KPNB1, PFN2, PURA, MIR21,
ID1, PPP6C, NUS1P3, DDIT4, GTF2A1, SLC35A1, SLC71A1, ZBTB10, NARS1, UBAP2L, MFSD1, SPRYD7, ACTL6A, BTG2, SERINC3, RPN1, DDX6, EMC2, DENR, ATP2B1, ADAM9, CITED2, ARRDC3, SHOC2, SUMO3,
TOX4, HNRNPU, DDX41, AKIRIN2, TCP1, CDIPT, MORF4L2, GNAS, TGFBR1, SEM1, NUDT4, SF3B3, DIPK2A, H4C15, DDX50, SOD1, CCNB1, PPP1CC, EZR, PPP1R2, RTL8B, UBE2W, BTG1, NDUFA5, SCRN1,
ZDHHC9, CD9, HPS3, KBTBD3, TUBA1C, BACC1, VMP1, PNMA1, RAB27B, LAMTOR3, MARCKS, APLP2, ECH1, CORO1C, PSMD4, SMARCE1, HNRNPK, RALBP1, SCCPDH, LEO1, JUN, RABL3, DARS1, GOT1L1, EFNA1,
BRD2, FBP1, TMEM59, RAB5A, UBE2K, UBE2D3, CEP63, MPZL2, ARPC1A, TRA2B, MANF, PMP22, PRPF4, SYPL1, VPS29, RNA28S5, MAPK1IP1L, H4C8, PA2G4, CIRBP, F2RL1, HNRNPD, GNAQ, CAP1, PPM1D,
CTNNA1, COIL, MKRN1, DCBLD2, DEPDC1, CAPRIN1, RAB7A, FDX1, YPEL5, H3-3B, HNRNPA0, TXNIP, PPIC, SEC22B, FAR1, LONRF1, FUS, MAL2, ZBTB1, SRSF1, WDR73, MAP1LC3B, ZBTB5, NIPA1, IER2,
ATP1A1, ARNT, HNRNPL, ST8SIA4, SIRT1, IST1, RAB22A, EIF2S3, MAGEF1, FBXL3, SERINC5, OSR2, CZIB, FAF2, PDIA6, IARS2, NMD3, ACBD3, TUBB, ESRP1, GSR, ZFP36L2, HCAR1, ARL6IP5, GDI2,
EPCAM, HDGFL3, TDP2, H2BC14, CCNG2
